# BRD-K63072637_Pyrantel tartrate_MCF7_6.0_h_10.0_um

Organism: Homo sapiens
Source: Harmonizome dataset LINCS L1000 CMAP Signatures of Differentially Expressed Genes for Small Molecules
Set type: small molecule perturbation
Association: gene-small molecule associations by differential expression of gene following small molecule perturbation
Measurement: gene expression by L1000 assay

Increased expression (26):
- SLC11A2 (solute carrier family 11 member 2)
- NFKBIB (NFKB inhibitor beta)
- LPCAT1 (lysophosphatidylcholine acyltransferase 1)
- PAK6 (p21 (RAC1) activated kinase 6)
- ABAT (4-aminobutyrate aminotransferase)
- UGT2B28 (UDP glucuronosyltransferase family 2 member B28)
- STUB1 (STIP1 homology and U-box containing protein 1)
- TSPAN3 (tetraspanin 3)
- EIF5A (eukaryotic translation initiation factor 5A)
- CREM (cAMP responsive element modulator)
- S100A10 (S100 calcium binding protein A10)
- CEACAM6 (CEA cell adhesion molecule 6)
- PKIG (cAMP-dependent protein kinase inhibitor gamma)
- WFDC2 (WAP four-disulfide core domain 2)
- CD59 (CD59 molecule (CD59 blood group))
- DPY19L1 (dpy-19 like C-mannosyltransferase 1)
- RPS11 (ribosomal protein S11)
- PALLD (palladin, cytoskeletal associated protein)
- ME1 (malic enzyme 1)
- GTPBP8 (GTP binding protein 8)
- SLC25A13 (solute carrier family 25 member 13)
- SLC1A1 (solute carrier family 1 member 1)
- QPCT (glutaminyl-peptide cyclotransferase)
- 1060P11.3
- WASHC4 (WASH complex subunit 4)
- PLSCR1 (phospholipid scramblase 1)

Decreased expression (25):
CX3CR1, TPP1, NVL, JAG1, FGL2, COL15A1, LAMA4, SCUBE2, NIBAN1, CD24, PECAM1, PEG10, SPARCL1, CADM1, RGCC, CLEC2B, MKNK1, GJA1, NID1, STAR, KLK10, CSTA, VTCN1, DPYSL3, COL6A1
